# CPC020 PC3 24H-BRD-K88868628-10.0

Organism: Homo sapiens
Source: Enrichr library LINCS L1000 Chem Pert
Set type: genes differentially expressed after treatment with a drug or compound
Resource: https://clue.io/

Up-regulated or higher (68):
ABCA1, ABCA4, AHNAK, AK2, AKAP8L, ANKMY1, AP1S1, AP1S2, ARHGAP35, BABAM2, BRCA2, C6orf62, CD40, CYP2R1, DDX31, DICER1, EDA, EN1, ERGIC3, FAM120A, FCGR2C, FGA, GPR22, HEMK1, HIGD1B,
HIGD2A, HNF4G, HOXB8, HSPH1, IGHM, ITGA2, JPT2, KCND3, KCNK5, KCNS3, KIF25, LOC100170939, LONP2, MAP2K2, METTL4, MTMR7, NBR1, NCR3, NFIB, NOC2L, NR2E3, PCCB, PROM1, PTK2B, PVR,
RAB2A, RFX1, RNGTT, RPAP1, RPL3, RTN3, SMC1A, TAF4, TBC1D1, TBC1D9, TMEM156, TNFAIP8, TRAPPC3, UBAP2L, ULK2, WNT7A, WSB2, ZNF586

Down-regulated or lower (68):
- NR3C1 (nuclear receptor subfamily 3 group C member 1)
- CDK2 (cyclin dependent kinase 2)
- C2CD2 (C2 calcium dependent domain containing 2)
- GRK3 (G protein-coupled receptor kinase 3)
- HOOK1 (hook microtubule tethering protein 1)
- CHIC2 (cysteine rich hydrophobic domain 2)
- CNTNAP1 (contactin associated protein 1)
- ATXN7L1 (ataxin 7 like 1)
- STAT5B (signal transducer and activator of transcription 5B)
- FBLN2 (fibulin 2)
- TSPAN4 (tetraspanin 4)
- AMD1 (adenosylmethionine decarboxylase 1)
- CD7 (CD7 molecule)
- RETREG2 (reticulophagy regulator family member 2)
- CNOT4 (CCR4-NOT transcription complex subunit 4)
- NUP133 (nucleoporin 133)
- BMP7 (bone morphogenetic protein 7)
- GNPDA1 (glucosamine-6-phosphate deaminase 1)
- CDKN2D (cyclin dependent kinase inhibitor 2D)
- OXCT1 (3-oxoacid CoA-transferase 1)
- CES3 (carboxylesterase 3)
- NCK2 (NCK adaptor protein 2)
- IKBKB (inhibitor of nuclear factor kappa B kinase subunit beta)
- PRKACA (protein kinase cAMP-activated catalytic subunit alpha)
- PLEKHH3 (pleckstrin homology, MyTH4 and FERM domain containing H3)
- FBN1 (fibrillin 1)
- BBS4 (Bardet-Biedl syndrome 4)
- CALM1 (calmodulin 1)
- HNRNPL (heterogeneous nuclear ribonucleoprotein L)
- GABRG2 (gamma-aminobutyric acid type A receptor subunit gamma2)
- KYAT3 (kynurenine aminotransferase 3)
- DEGS1 (delta 4-desaturase, sphingolipid 1)
- ART3 (ADP-ribosyltransferase 3 (inactive))
- DBP (D-box binding PAR bZIP transcription factor)
- DENR (density regulated re-initiation and release factor)
- CDC16 (cell division cycle 16)
- CHCHD7 (coiled-coil-helix-coiled-coil-helix domain containing 7)
- CDC14B (cell division cycle 14B)
- PAFAH1B3 (platelet activating factor acetylhydrolase 1b catalytic subunit 3)
- CDKL3 (cyclin dependent kinase like 3)
- ADGRE3 (adhesion G protein-coupled receptor E3)
- CCL18 (C-C motif chemokine ligand 18)
- MYO10 (myosin X)
- GUCY1A2 (guanylate cyclase 1 soluble subunit alpha 2)
- EIF2AK1 (eukaryotic translation initiation factor 2 alpha kinase 1)
- FAT1 (FAT atypical cadherin 1)
- ASS1 (argininosuccinate synthase 1)
- EPRS1 (glutamyl-prolyl-tRNA synthetase 1)
- C9 (complement C9)
- ZC2HC1C (zinc finger C2HC-type containing 1C)
- DNAJC9 (DnaJ heat shock protein family (Hsp40) member C9)
- ASB4 (ankyrin repeat and SOCS box containing 4)
- CHKA (choline kinase alpha)
- EIF1 (eukaryotic translation initiation factor 1)
- AXIN1 (axin 1)
- EIF4EBP1 (eukaryotic translation initiation factor 4E binding protein 1)
- ATP6V0A2 (ATPase H+ transporting V0 subunit a2)
- DPF2 (double PHD fingers 2)
- CEBPA (CCAAT enhancer binding protein alpha)
- AKT1 (AKT serine/threonine kinase 1)
- FIS1 (fission, mitochondrial 1)
- WASF3 (WASP family member 3)
- ATP9A (ATPase phospholipid transporting 9A)
- TIMM17B (translocase of inner mitochondrial membrane 17B)
- CPEB1 (cytoplasmic polyadenylation element binding protein 1)
- DUSP3 (dual specificity phosphatase 3)
- AURKA (aurora kinase A)
- GPLD1 (glycosylphosphatidylinositol specific phospholipase D1)
